Gene list: nfe2l2_15173550_liver_lof_mouse_gpl81_gds514
Species: Mus musculus (genes given as human orthologs)
Database: Harmonizome dataset GEO Signatures of Differentially Expressed Genes for Transcription Factor Perturbations
Study: GDS514
Link: http://www.ncbi.nlm.nih.gov/geo/query/acc.cgi?acc=GDS514
Set type: transcription factor perturbation
Association: gene-transcription factor associations by differential expression of gene following perturbation of transcription factor
Measurement: gene expression by microarray

Increased expression (47):
- PRM1 (protamine 1)
- DTNB (dystrobrevin beta)
- DVL1 (dishevelled segment polarity protein 1)
- EMC2 (ER membrane protein complex subunit 2)
- DHRSX (dehydrogenase/reductase X-linked)
- CYSTM1 (cysteine rich transmembrane module containing 1)
- ZNRF4 (zinc and ring finger 4)
- SPRR2F (small proline rich protein 2F)
- DYNLL1 (dynein light chain LC8-type 1)
- ARMC1 (armadillo repeat containing 1)
- PSMB4 (proteasome 20S subunit beta 4)
- KLK3 (kallikrein related peptidase 3)
- PIGF (phosphatidylinositol glycan anchor biosynthesis class F)
- RGS7 (regulator of G protein signaling 7)
- RBKS (ribokinase)
- GOLGA4 (golgin A4)
- SLC3A1 (solute carrier family 3 member 1)
- SGPP1 (sphingosine-1-phosphate phosphatase 1)
- UBAP2L (ubiquitin associated protein 2 like)
- SHF (Src homology 2 domain containing F)
- PDLIM4 (PDZ and LIM domain 4)
- ACHE (acetylcholinesterase (Yt blood group))
- NTRK3 (neurotrophic receptor tyrosine kinase 3)
- HSF2 (heat shock transcription factor 2)
- SGF29 (SAGA complex associated factor 29)
- EIF3A (eukaryotic translation initiation factor 3 subunit A)
- ADSL (adenylosuccinate lyase)
- H1-2 (H1.2 linker histone, cluster member)
- COL17A1 (collagen type XVII alpha 1 chain)
- IGFBP2 (insulin like growth factor binding protein 2)
- ZCCHC7 (zinc finger CCHC-type containing 7)
- UCP1 (uncoupling protein 1)
- CLTB (clathrin light chain B)
- CORO2B (coronin 2B)
- QARS
- NDUFB10 (NADH:ubiquinone oxidoreductase subunit B10)
- FLT4 (fms related receptor tyrosine kinase 4)
- ASTN1 (astrotactin 1)
- NKX1-2 (NK1 homeobox 2)
- WBP4 (WW domain binding protein 4)
- NDUFC1 (NADH:ubiquinone oxidoreductase subunit C1)
- CTSG (cathepsin G)
- DTD2 (D-aminoacyl-tRNA deacylase 2)
- NDUFA11 (NADH:ubiquinone oxidoreductase subunit A11)
- MCM7 (minichromosome maintenance complex component 7)
- HTR4 (5-hydroxytryptamine receptor 4)
- PCID2 (PCI domain containing 2)

Decreased expression (85):
GDPD3, KLRD1, CDC25C, CCL27, PLCD1, GSTM3, AAK1, HFE, INVS, GRB10, RGL2, ZNFX1, ABCC3, SART3, BRD3, GGPS1, NDEL1, DYNLT1, CTSC, ROCK1, ANAPC13, GSTM1, PRSS12, SF3A2, TFRC,
ANK1, COMTD1, SLC25A51, GNAI2, ALDH2, DOCK9, IGLC1, KLRB1, LCP1, KLK4, BIN1, UGP2, MRPS25, BIRC3, EIF4B, TUBGCP4, OAT, BANP, CD59, SELENOK, ETHE1, SYCE2, ARHGEF5, NR4A1, BMPR1A,
RASAL1, SURF4, COL1A2, CMTR1, PIGQ, KCNA3, RXRA, ATP5F1D, MED12, BCL2, JMJD8, UBE2O, TYK2, ACBD6, AFG2A, USP22, UTP4, BCAS2, PABPC1, JCHAIN, NAA30, EOGT, PRPF6, PPP1R2, GNPTAB,
KIF1C, FMR1, ANKZF1, SYT1, CHAF1B, CDK5, NAGLU, COQ5, CRY1, RENBP
